# A549 FULVESTRANT 10UM 24H

Organism: Homo sapiens
Source: Enrichr library Sciplex Drug Perturbation Signatures 2025
Set type: genes differentially expressed after treatment with a drug or compound
Resource: https://jaspar.elixir.no/

Up-regulated or higher (499):
EPB41L2, PUM3, INPP4B, TCF12, BAZ1B, RBM25, POLR2A, FLNB, INTS7, SLC35F3, ARMC7, ABTB3, TANC1, FAM222B, CNOT6, TAF6, KIF1B, NOP53, MAP7D1, TRPC4AP, ATE1, ZNF367, LARP4, POLK, XYLB,
DDOST, GALNT1, ABTB2, BTBD9, RPS8, SIPA1L3, BCCIP, EZH2, TLR1, FLII, RBM26, CRTAC1, FTSJ3, REEP5, TRIM28, TUBA1B, SLTM, IGFBP6, RALGDS, MATN2, DSCAM, VGLL4, STAT3, WAPL, GLG1,
RPS20, PPA1, RNASE12, SRSF10, SDHB, KIF3B, SDK1, OSBPL1A, RAD51B, RPH3AL, GART, MUSK, CENPB, ATRAID, ZBTB38, GATAD2B, STEAP3, RASSF3, CCDC134, SCAI, RBM41, IMMP1L, USP47, CLTCL1, ITGB3BP,
INVS, RNF149, SDF2, STN1, CHD3, PRR14L, ATP2B4, PRKCA, LAMA5, LCOR, FTO, MIA2, SWAP70, TMEM167A, CD99L2, BHLHE40, IRF2BP2, UBB, CHCHD3, ZNF827, RPL38, KDELR1, UBAP2L, SCAMP2, ANXA4,
PBX1, MORC4, HIPK1, HERC4, TAF15, TOP1, KMT2E, ALDH3A1, WASL, MPG, CLTC, KPNA6, ARHGAP18, GAPDH, SPIDR, SPNS1, TAF2, AMBRA1, DPP8, GFRA1, ZMYM4, RAB34, METTL16, OSBPL10, SLC41A2,
NSD2, SOCS5, DHX36, CAMKMT, RPLP1, AATF, CCNJL, PLCH1, LMAN2, TRIM24, CHLSN, RPTOR, ANKRD27, NOL11, NUCKS1, CD2AP, FUBP1, DZIP1, COX5B, RPL7A, PDPK1, BRCA1, ABI2, AP2S1, PPM1G,
MOB1B, PRPSAP2, CC2D2A, SRRM2, ACTN4, CCND1, LMNA, AGPAT4, NIN, ATP5F1B, XPO1, PRRC2B, IGF2BP1, GPR135, KIF3C, PAWR, SPTBN1, AAK1, WDR7, CHD6, APPL1, DIP2B, SCMH1, AHNAK, FMNL2,
MMS22L, ECE1, FIGN, TYW1, GPAA1, LONP2, RPL37, INTS10, MAP2K2, VSIG10, GPRC5A, GANAB, MAP3K5, SFT2D2, APTX, NUP210, PI4KA, PLEC, RERE, DST, MYO1E, PRKRIP1, MTREX, SMCHD1, MYEOV,
UVRAG, COX4I1, SFXN1, KRT8, BCL2L13, MIPOL1, KIAA1549, ALDH1A1, RND3, AAGAB, GOLGA3, UBR4, AKR1B10, TBC1D4, LARP1, TRAM1, RNF24, JUP, ACSL3, AKR1B1, SLK, NSD3, MYOF, TMEM160, RPRD1B,
ADAM10, RNF43, CDK4, S100A4, LYPLA1, TOMM40, KNTC1, SLC7A5, TPM4, KIF18A, ANKRD36C, PPP2R1A, MAP1B, MPRIP, BRIP1, ARHGEF12, LIMS1, TM9SF4, POLDIP2, MED13L, CCT3, FAF1, NPTX1, MIDEAS, SETD5,
SERINC3, SOX9, TRIO, MCU, WWOX, PDSS2, BCAR3, SLC25A13, DNAJC22, SATB2, FRMD5, CLCN5, MRTFA, FOXA2, ARL6IP6, SRPK1, SMARCC1, UNC13B, PITX1, CYTH3, TRERF1, PSMD1, PSMD14, AKAP8, PARP16,
TBC1D5, ZDHHC17, FADS2, KDM4C, TNS3, NIBAN2, NAA25, PPP3CA, SRP72, MEGF9, COMMD1, RBBP5, BMPR1B, DNM3, SLC6A4, SLC38A6, SRPK2, NDRG3, EP400, SLC7A11, GNAS, PRSS3, RABGAP1L, CSTF3, FLNA,
TRIM27, CFAP44, SCD, RPL37A, MRC2, IFT81, CAPRIN1, EXOC4, BRAF, MTDH, GLYR1, ATMIN, ZC3HC1, CASTOR2, TNFAIP8, DLG1, ACTG1, DNAJC1, DCLK2, BCAP31, TADA3, EXOSC5, USP3, UBE2G1, CELSR1,
CREB3L2, CLNS1A, CUEDC1, CD44, ACTR1A, GOLGB1, SUMF2, CDK6, RPS2, PA2G4, NUP107, FANCI, DNMT1, FOXJ3, MVP, ARHGAP35, GPX2, APBB2, ARHGAP10, RPS27A, BUD23, BASP1, C2CD3, CMTM8, XRCC5,
PCDHGA5, YIPF4, CLDN1, AP1M2, WASF2, ENOSF1, MACF1, RBM47, SGMS2, NIPBL, TASP1, SLC12A2, GFOD1, PPP1R12B, CALU, SNX14, MAST4, ID3, RFX7, STRN, KMT2C, TMTC2, BPTF, INPP5A, RPL9,
ARL16, TMPO, BLTP2, SLC35B4, MTUS1, P3H4, ATG4B, WIPF2, ATP2B1, TNPO3, SPATA17, AFAP1, EBF1, CLIP2, ABHD17C, PARD3, RPL19, SLC2A1, CENPP, SMYD3, RPL6, EHMT1, IQGAP1, FARS2, TCF3,
AHNAK2, DPYSL2, MAP4, HNRNPA1, PALS1, RNF157, NR4A2, LRP6, CPLX2, MISP, RHEB, CALR, TAF7, NQO1, KRT81, MCM6, DLG5, FANCA, CTSD, PANK2, OSBPL3, HSD17B12, KRT7, UBTF, ACLY,
RAD23B, ZZEF1, PAXIP1, MOB1A, PPP2R1B, EIF3K, STK35, ITPA, CUL3, TBK1, FOXK1, RSPO3, MGST3, B4GALT5, CAPN2, PTGES2, STXBP5, TPM3, MAP7, EIPR1, ARL6IP1, TRAK1, UGDH, SH2D4A, COL4A4,
KRT18, COBL, CEP250, TSGA10, TONSL, EIF4G3, DMXL2, ACACA, RPL23A, NRCAM, TGOLN2, RPL13A, MASTL, SPRED2, GINM1, PPP6R3, TGFBI, EIF4G1, ARB2A, LARP1B, UBE2H, THOC5, RAP1GDS1, SIK3, PPP1R13B,
PHGDH, UBE2R2, TET3, CBL, CREB1, ATAD5, CEACAM6, TTC3, ILF3, LARS1, RABL6, UBL4A, STOX2, NPLOC4, TASOR2, EEIG1, CCDC12, BRI3BP, SERPINE1, ANXA1, WWTR1, HSPA9, ACER3, AKAP10

Down-regulated or lower (500):
ABCC2 ABCC3 ABCC4 ACBD3 ACTR3 ADCY8 ADD2 AGR2 AHCTF1 AHI1 AK1 AKAP12 AKAP9 AKR1C2 AKR1C3 AKT3 ALPK2 ANAPC5 ANK3 ANKFY1 ANKIB1 ANKRD44 ANO6 ANXA2 APP
ARFGEF1 ARFGEF2 ARHGAP12 ARHGAP24 ARHGAP26 ARHGAP32 ARHGAP5 ARIH1 ATF6 ATF7IP2 ATOSA ATP13A3 ATP1B1 ATP1B3 ATP2A2 AUH AVL9 BAIAP2L1 BAZ2B BCAS3 BCL2L1 BICC1 BICRAL BIRC6 BLTP3B
C1RL CA12 CACNA1D CACNA2D1 CALD1 CAMK1D CAMK2D CARMIL1 CCDC47 CCSER2 CCT5 CD55 CD59 CD81 CDC27 CDK12 CDK13 CDK19 CENPF CEP95 CERS6 CFDP1 CFH CGGBP1 CHD8
CHD9 CHFR CHORDC1 CHPT1 CLASP2 CLCN3 CLMN CLU CMIP CNOT10 CNTN1 CNTNAP3B COL4A6 COL5A2 COMMD10 COP1 CPEB4 CPNE8 CRIM1 CRK CSE1L CSGALNACT1 CSTPP1 CTDSPL2 CUL1
CUL4A CUX1 CYP24A1 CYSTM1 DAPK1 DCBLD2 DDB2 DENND4C DENND5A DENND5B DGKD DHRS3 DHX15 DICER1 DNAJC11 DNM1 DNMT3A DOCK5 DPY19L1 DSG2 DSPP DSTN DSTYK DTNB DUSP16
DYRK1A EEF1A1 EEF1D EGLN1 EHBP1 EIF2AK3 ELL2 ELMO1 ELOF1 EML2 EML4 EPB41 EPS8 ERBIN ERC2 ERN1 ESYT2 ETNK1 ETV4 EVA1C EXT1 EZR FAM219A FAT1 FBXL20
FCGBP FEZ2 FGA FGB FGD6 FGFR1 FGG FHIT FILIP1 FKBP10 FN1 FNDC3B FOSL1 FOXO1 FRMD3 FSTL4 FTL FZR1 GABRB3 GBE1 GCNT2 GDNF GIGYF2 GLIS3 GNAQ
GNPDA1 GNS GOLGA4 GOLM1 GOLM2 GPATCH2L GPATCH8 GPCPD1 GPHN GRAMD1A GRAMD1B GRID1 GRIN2D GSE1 GSR GTF2IRD1 HEATR5B HECTD1 HERC2 HGD HIF1A HIP1 HIPK3 HM13 HMBOX1
HMGCS1 HNRNPC HNRNPM HOMER2 HOOK3 HS2ST1 HSPA5 HSPB1 HTATIP2 IGBP1 IL18 INO80 INTS9 IPO7 IPO9 IRS2 ITGB1 ITGB1BP1 ITGB5 ITSN1 ITSN2 JAK1 JMJD1C JPT1 KANTR
KAT6A KATNBL1 KDM5A KIAA1671 KIF13A KLHL5 KPNB1 KTN1 KYNU L2HGDH LATS2 LDLRAD3 LDLRAD4 LETMD1 LGALS12 LGALS3 LGR4 LIMCH1 LIMD1 LMAN1 LPGAT1 LRP10 LRP5 LRPPRC LSM14A
LTBP1 LUC7L3 LUZP1 LYN MACROD2 MAGT1 MAML3 MAP3K13 MAP3K3 MAP3K9 MAVS MDM2 MEF2A METTL8 MKI67 MKLN1 MLPH MORF4L1 MRE11 MSN MTCL2 MTHFD1L MTR MUC5AC MUC5B
MYADM MYDGF MYO9A N4BP2L2 NBEA NBEAL1 NCOA5 NCOA6 NECTIN2 NFAT5 NINL NOSTRIN NR6A1 NRDC NRG1 NRP1 NSD1 NSUN2 NUAK2 NUFIP2 NUP160 NUP98 ODR4 OFD1 OGA
ORC5 OTUD5 PALLD PAPPA PARD3B PATJ PCBD2 PCDH9 PCED1B PCM1 PCYOX1 PDE10A PDE4B PDE4D PDE7A PDE8A PDIA3 PDLIM5 PDXDC1 PELP1 PEX14 PHF20 PHKB PHLPP1 PIR
PKN1 PLCB1 PLD5 PM20D1 PMEPA1 PON2 POU2F1 PPFIBP1 PPIA PPP1R9A PPP2R2A PPP3CB PPP4R1 PPP4R3A PRKAA1 PRKAR2A PRKCSH PRKDC PRKRA PROSER3 PRPF3 PRPF8 PSD3 PSMD11 PTER
PTGR1 PTP4A2 PTPN12 PTPRJ PTPRK PTPRS PTRH2 PUM2 PUS7 R3HDM2 RAB1A RAB3GAP2 RAB5A RABEP1 RABGAP1 RAP1B RAPH1 RARS2 RBM33 RBM39 RBPMS RHOBTB1 RHPN2 RICTOR RIN2
RNF145 RNF19A RNF216 RO60 RPL11 RPL28 RPL32 RPS11 RPS16 RPS29 RPS5 RPS6 RRP12 RRP1B RTN3 SBF2 SBNO1 SEC22A SEC31A SETBP1 SGMS1 SHANK2 SHLD1 SHLD2 SIK2
SKIL SLC1A5 SLC20A1 SLC22A23 SLC25A2 SLC2A13 SLC38A2 SLC39A11 SLC9A7 SMIM14 SMIM44 SMURF2 SND1 SNRNP200 SON SOS2 SPATS2L SQSTM1 SRSF11 SSH1 STAM2 STAT6 STAU2 STIP1 STRN3
STX8 SUCLG2 SUMF1 SUPT6H SVIL SYTL2 TAF1B TBC1D8 TBX18 TEAD1 TFF1 TFPI TGFB2 TGFBR2 THSD4 TM4SF20 TM7SF3 TMCC1 TMED10 TMEM131 TMEM245 TMEM65 TMEM87A TMOD3 TMSB4X
TNFRSF1A TNPO1 TNRC6B TOPBP1 TP53 TP53BP1 TRA2A TRIM33 TRIM37 TRIP12 TRPM7 TSG101 TSLIG1 TTC19 TTC28 TXNRD1 UBA2 UBASH3B UBC UBE2E1 UBE2O UBN1 UBXN4 UGP2 UQCC1
USP32 UTRN VEZT VPS35 VPS35L WDFY2 WDR44 WDR72 WWP1 WWP2 XPNPEP3 XRN2 XRRA1 YAP1 YIPF5 YTHDF3 YWHAG YWHAQ ZBTB20 ZBTB4 ZEB1 ZNF280D ZNF638 ZNRF3 ZSWIM6
